AD-16-OE34_10uM
Homo sapiens, Harmonizome dataset NIBR DRUG-seq U2OS MoA Box Gene Expression Profiles

Dose=10uM, Octopamine (Novartis, 4581)

Link: https://pubchem.ncbi.nlm.nih.gov/compound/4581
Set type: drug perturbation
Association: gene-drug perturbation associations by differential expression of gene following drug perturbation
Measurement: gene expression by RNA-seq

Increased expression (4):
BUD31 ACTR1A PPDPF RPL37A

Decreased expression (4):
SEC22C GRSF1 C1orf122 NFKBIA
